CRCGN015_MCF10A.TP53.M_24H:C03
Homo sapiens, Harmonizome dataset Carcinogenome Chemical Perturbation Carcinogenicity Signatures

tryptamine 11.11 um perturbation at 24 h in MCF10A.TP53.M (Carcinogenome)

Set type: small molecule perturbation
Association: gene-small molecule perturbation associations by differential expression of gene following small molecule perturbation
Measurement: gene expression by L1000 assay

Increased expression (24):
- SUV39H1 (SUV39H1 histone lysine methyltransferase)
- DYRK3 (dual specificity tyrosine phosphorylation regulated kinase 3)
- SESN1 (sestrin 1)
- TCTN1 (tectonic family member 1)
- SNAP25 (synaptosome associated protein 25)
- CXCR4 (C-X-C motif chemokine receptor 4)
- CDCA4 (cell division cycle associated 4)
- CNRIP1 (cannabinoid receptor interacting protein 1)
- RRS1 (regulator of ribosome synthesis 1)
- ADAM10 (ADAM metallopeptidase domain 10)
- TBX2 (T-box transcription factor 2)
- SPAG4 (sperm associated antigen 4)
- RNF167 (ring finger protein 167)
- COQ8A (coenzyme Q8A)
- HERC6 (HECT and RLD domain containing E3 ubiquitin protein ligase family member 6)
- KIF5C (kinesin family member 5C)
- HOXA10 (homeobox A10)
- RBFOX1 (RNA binding fox-1 homolog 1)
- TIMM17B (translocase of inner mitochondrial membrane 17B)
- HBB (hemoglobin subunit beta)
- FSD1 (fibronectin type III and SPRY domain containing 1)
- CHMP1A (charged multivesicular body protein 1A)
- LYRM1 (LYR motif containing 1)
- UGDH (UDP-glucose 6-dehydrogenase)

Decreased expression (21):
PCNA PMM2 CD81 TRAPPC3 ACOT9 LAP3 CAB39 KDM3A COTL1 CDK2AP1 OXA1L CRTAP SPRING1 DHX29 CWC25 AGO1 CCDC68 CYP26B1 LPGAT1 DECR1 TRMT11
